Gene set: SA-246522
Species: Homo sapiens
Database: Enrichr library LINCS L1000 Chem Pert Consensus Sigs
Set type: genes differentially expressed after treatment with a drug or compound
Resource: https://maayanlab.cloud/sigcom-lincs/#/Download

Up-regulated or higher (245):
CLEC3B, ACAT1, ADAMTS5, GRIA2, EDN3, MED21, EIF3G, UXT, MICA, LEF1, ZBED8, ERGIC3, CD59, STK17A, PLEKHF2, ODC1, S100A8, GYG1, MGP, CDKN1B, TIAM1, AMMECR1, MS4A4A, MGST2, MAPK13,
RRM2, MRPS28, EVI2A, S100A2, NPC2, ERMP1, VAMP8, EEF1D, NOTCH2NLA, DHPS, APOLD1, DEPTOR, ADRB2, ATP10D, FGF13, GTF3A, PTPN13, RNASEH2A, GREM1, MRPL42, KCTD5, CCNE2, CDKN3, EXOSC4, EIF2S3,
TNNT1, CRIP1, APOBEC3B, SERPINI1, VSIG4, PEG10, IMPDH2, PHF20, NGRN, G3BP1, LYRM4, CYC1, ITGB3BP, ADK, OLA1, TACSTD2, PSMD10, NELFCD, DHRS2, POLR2K, ROBO1, MAGEA1, MAD1L1, TSPAN6, SOWAHC,
SERPINA3, COMMD8, LAMA3, TIPIN, SPC25, SPOCK1, PENK, CYBA, SGCE, DSCC1, GAMT, PRR15L, EIF3H, UCHL3, CFB, GALNT1, PIP, PRDX2, MPC1, FBXO3, DCN, TRPS1, LIMCH1, MAGEA12, SSR1,
PAN2, IFITM3, CXCL8, STEAP1, CDC6, COA1, TM4SF1, KYNU, SPP1, MAGEA3, SCML1, LSM2, CDC45, PBK, TCFL5, GSTO1, TBC1D4, RPS5, TACC3, MORC4, EIF3D, CCL20, P3H4, RTN1, DOCK4,
UQCRC2, PLAT, NOSIP, KRT10, ICAM3, MMP9, MLF1, CLDN8, BCHE, CXADR, STK10, MMP7, TBCB, HPF1, TESC, ECI2, PRIM1, KCNE4, CHEK2, ATP5MC2, MAPKAPK3, RNF128, AFP, MYO6, KRT18,
CXCL5, PTTG1, TBL1XR1, PLXNC1, DNAJC12, REV1, NDP, CRISP3, HOXA10, THBS2, GAD1, PUF60, MRPL40, MICB, DNM1L, ADD3, PSMA3, SPINK1, IFITM2, CLU, MPHOSPH6, SLIRP, PDE10A, TCIM, ASF1A,
COMMD10, UGCG, LIPT1, ARL3, BAG2, SNRNP25, FAM162A, BMI1, PDLIM5, ZNF586, PFDN5, TMEM45A, UFD1, TXNDC9, PLK1, FAM216A, TXNIP, UBE2E3, GOLGA8A, DEF8, TXNL4A, ITGAE, TEAD4, CYTL1, RWDD1,
PLN, TGFBI, KCTD12, COL10A1, HOXC6, NDUFB3, GMNN, PDLIM3, SUV39H1, PDGFRL, CRABP2, CXCR4, SCYL3, RCN2, EPCAM, KIF20A, ALB, AGTR1, WASF1, P4HA1, FKBP14, SRGN, CDC20, MAB21L2, MTF2,
ACSL5, RFC2, TPD52, LIMS1, ASPN, CADM1, DUSP22, ARL5A, COMMD3, UPK1A, ADAMTS1, PSMB8, VCAM1, CD44, FCGR2B, NREP, NUSAP1, SINHCAF, HLA-DRA, GATA3

Down-regulated or lower (245):
CYP27A1 MAGED1 SEC16A FMO2 ALDH3A2 NOTCH1 MS4A1 FADS2 CHAC1 SERPINB9 ZER1 INAVA RRBP1 ITGB4 RGS13 TRIM22 UCHL1 CLCN7 FMO4 KLF5 TMCC1 PRKDC CDC42BPB SPINK2 PLXNA1
B4GALT5 SNX11 MSN HMOX1 MET USH1C AOC1 JUND ETS1 RBPMS REC8 GABRP CEACAM6 CA2 MUC4 PSAP BCAM TES GABARAPL1 LGALS8 FUS CDH3 KIF21B RASSF2 NRCAM
RRAS2 PGGHG PTPRC PDIA3 MTMR11 BTNL8 DNAJA3 DNMT1 SCD PFKFB3 EZR MT1F PCDH9 KPNB1 PLPP3 GSTP1 IER5 SGK1 STC2 HSPG2 TKT RPP38 CHP1 CDC25B CHFR
KLK10 THBS4 PYGB DTX4 IRF9 KLF7 CEBPB IRS2 NEFH MINK1 SLC12A7 LGALS2 AKR1C2 ASS1 MID1IP1 TOB2 NINL TOX KLK11 EPS8L2 LSS TNS3 PMM2 GLG1 NLRP2
DHCR24 MYO15B NCOR2 AKR1C3 ALOX15B ANXA1 ALDH2 MSMB ALDH1A3 POU2AF1 FTH1 TLR4 CX3CL1 DKK3 CEACAM5 LRP1 ERBB3 SRC TNKS2 KRT16 MYH14 CD38 DDIT4 PDXDC1 BRD4
SIRT3 ACTN4 NHERF1 PIKFYVE KDM5D OXTR RGCC AHCYL1 SAT1 SIRPA SIDT2 NTS RAD23B MYRF CIDEC NFIC SLC7A1 SEC14L2 SWAP70 RFTN1 CCDC86 GRN DUOX2 STMN2 TYMP
STOM ANGPT1 HSPA5 F3 PLD3 G0S2 MT1E KRT15 KRT6A CDH17 GNAI1 RUNX1 PEX11A PSG5 SATB1 HUWE1 SEL1L3 TOR1A NELL2 GALC CLIP3 CASP10 PER1 NFE2L1 VNN1
LPCAT1 ST6GALNAC2 RPS4Y1 PDZK1IP1 ALDH3B1 CPT1A HGSNAT SLC22A4 CLTC COL1A2 MSLN GMPR MYOF PHACTR2 EAF2 GSTA1 ADA2 SLC7A5 RUBCN C7 TRIB2 MICAL1 LRRC41 RXRA MME
TLE4 EIF1AY ANPEP PNMA2 AKR1C1 CES2 ABCC3 EXOC7 TNS1 BPIFA1 RALGDS ZSWIM8 DAPK1 TFPI2 GATAD2A ZFAND5 MT1M ABCC6 TIMP1 FADS1 EHD2 SPINT2 SLC16A1 NAV2 PLIN1
SLC37A4 CBX1 SEMA4A MZB1 RTN2 MGLL IL2RG KDM6B RGS5 EDEM1 SASH3 TIMP3 MN1 PRSS8 WASHC4 PER2 BASP1 PSTPIP2 ALDH3A1 SLC6A8
